Endotoxin House Dust Mite GSE116967 2
Mus musculus, Enrichr library RNAseq Automatic GEO Signatures Mouse

Study: GSE116967
Set type: genes differentially expressed between conditions of a GEO RNA-seq study

Up-regulated or higher (250):
Cstb, Mapkapk3, Ufc1, Nupr1, Mlph, S100a1, Rps26, Ly86, Slc5a1, Sprr2a2, Sprr2a1, Tma7, Mmachc, Olfm1, Dok2, Ost4, Clta, Hal, Shh, Ctsk, Ccl9, Tbxas1, Bex3, Ndufc2, Ndufb11,
Chil4, Sgpp2, Me1, Cox7c, Gstp1, Rpl41, Rpl27a, Slc6a20a, Slc26a4, Gm29216, Rps12-ps3, Slc7a8, Ighm, Rgs5, Nme2, Gas7, Rps19, Chi3l1, Mmp12, Rpl38, Cd209d, Hexa, Ctsb, Atp6v0d2, Rplp0,
H2-Eb1, Pold4, Retnlb, Ndufa2, Sftpd, Coxfa4, Rps15, Jpt1, Naaa, Rpl13a, Pomp, Cox6a1, Prr15l, Tceal9, Muc1, Tomm6, Col6a5, Ctsz, Cd74, Retnla, Rpl35a-ps4, Dpcd, Cd209e, F7, Fcgrt,
H2-Ea, Ubl5, H2-K1, Gm10175, Rpl18, Gins2, Bst2, Atp5mj, Rpl22, Tmsb10, C1qc, Plk1, Tmed3, Agr2, Atp5if1, Blnk, Myl9, Mgp, Nccrp1, Serpina3n, Gsto1, Jchain, Acta2, Elf3, Gdf10,
Ccl8, Chil3, Npc2, Mrgprg, Chia1, Adgre1, Abracl, Rpl37a, Ch25h, C1qb, Fcna, S100a10, Manf, Rpl35a-ps6, Mrc1, Spdef, Psmb8, Ccl22, H2-DMa, Renbp, Rps8, H2-T27, Rps20, Ifi30, Comt,
Rpl31, Spcs2, Dnase2a, Rps2-ps10, Egln3, AU021092, Lap3, Crip1, Ms4a7, Serpina3g, Sdhc, Ccl11, Naca, Muc5ac, Rhog, Rps17, Igkc, P2rx4, Fcgr2b, C3, Lgals3, Sulf2, Capn9, Ndufb10, Atp6v0e,
Rps11, Rps15a, Gadd45g, Rpl36al, Rpl36a, Ern2, Pfn1, Rps21, H2aj, H2-DMb1, Apoe, Rps6, Tacc3, Slc7a2, Rpl35, Actg2, Cd63, Rps3a2, Adra2a, Bpifb1, C1qa, Snrpe, Sema4b, Rps7-ps3, Rnaset2b, Rps3a1,
Cox4i1, Clec10a, Lgmn, Rpl23, Tmem176b, Snhg11, Rpl26, Pla2g15, Ppib, Rps3, Dynlrb1, Gatm, Igha, Mgl2, Cox5b, Cpxm1, Slamf9, Dbi, Eef1b2, Plp2, Tnfsf13b, Mcpt1, Rps18, Rpl10a, Rpl35rt,
Rplp1, Ldha, Psmb3, Tent5a, Atp5pd, H2-Aa, Uba52, Rps29, Sprr2a3, AW822252, Rpl23a, Itgax, Pigr, Speer4c1, Zfp385a, Txn1, Prdx1, Atp6v1f, Scin, Fxyd4, Ccl12, Ccl6, Nme1, Ctss, Rpl28-ps1,
Tpm2, Lgals1, Krtcap2, Pld3, Rpl35a-ps2, Syngr2, H2-Ab1, Ear2, Fcgbp, Bcl2a1b, Eif2s2, Atp6v0c, Rab15, Clca1, Akr1a1, Rgs1, Cd68, Gm9575, Vmp1, Brk1, Psme2, Uqcrh, Sec61b, Trem2

Down-regulated or lower (250):
6820431F20Rik 9930111J21Rik1 Aak1 Abi3bp Adgrf5 Adgrl2 Adra1a Aff4 Akap11 Akt3 Angpt1 Ankrd28 Ankrd50 Antxr2 Aox1 Arap2 Arhgap5 Arhgef12 Ark2n Atp11c Atp7a Atrn B230219D22Rik Baz2b Bpnt2
Braf Cacna1d Calcrl Cat Cav2 Cavin2 Ccdc82 Ccdc85a Cdk13 Cdk19 Cep85l Chd2 Cntln Cplane1 Cpm Csgalnact1 Ctdspl2 Cyth3 Daam1 Diaph2 Dicer1 Dmd Dock4 Dpp8 Dpy19l4
Dst Ecm2 Epha4 Erbin Ets1 Fam135a Fcho2 Fermt2 Fgfbp1 Fhip2a Fmr1 Fndc3a Frs2 Fyco1 Gabbr1 Gabpa Gabpb2 Gcc2 Gfod1 Gimap8 Gm10557 Gm21092 Gpalpp1 Gprin3 Gucy1a1
Gucy1b1 Gulp1 Gxylt1 Hectd1 Hectd4 Hecw2 Hipk1 Hivep1 Hivep2 Hmbox1 Cpd Huwe1 Ice1 Inpp1 Irs1 Itga1 Itga2 Jmjd1c Kat6a Kat6b Kdr Kif13b Klhl24 Kmt2a Kmt5b
Lama5 Ldlrad4 Lgalsl Lin54 Lmbrd2 Lpgat1 Lysmd3 Maml3 Map3k3 Map4k5 Mbd5 Mbnl2 Mef2a Hgf Mid2 Mier1 Mme Morc3 Mpdz Mrip-ps Mrtfb Mtcl2 Mtmr10 Mysm1 Nbeal1
Ncoa1 Nedd4 Nfat5 Nhlrc2 Nin Nox4 Nr2c2 Nr3c1 Nsd3 Nsun6 Numb Pank3 Pag1 Pcdhgc3 Pcnx1 Pde5a Peg3 Phactr2 Phc3 Phf3 Piezo2 Pik3c2a Pik3r1 Pkn1 Pkn2
Plekhh2 Plxna1 Pon1 Ppp1r9a Prex2 Prkg1 Prpf39 Prpf4b Psd3 Ptprk Ptprm Pxdn Rai1 Rapgef6 Rbm33 Rbm41 Reck Rnf125 Rnf144a Rreb1 Sbf2 Scn3a Scn7a Sema3c Setd2
Setd7 Sipa1l2 Slc24a4 Slc26a9 Slc8a1 Slk Smc5 Sned1 Snrnp200 Sntb2 Sorbs1 Sos2 Sp3 Sp4 Spag9 Spen Spopl Srrm2 Ssh2 St6galnac3 St8sia4 Stag2 Stard9 Ston1 Stxbp5
Sun1 Syne1 Syne2 Syne3 Synj1 Tanc1 Tbc1d12 Tln2 Tmem106b Tmem47 Tmem72 Tmod2 Tmtc3 Tnfsf10 Trim33 Trp53bp1 Trpc1 Trpc6 Tspan18 Ubr1 Ubr3 Ubr5 Unkl Uvssa Vcpip1
Vipr2 Virma Vldlr Vps13d Vps37a Wdfy3 Wwtr1 Xrn1 Ythdf3 Zdhhc17 Zeb2 Zfp1009 Zfp236 Zfp280d Zfp386 Zfp397 Zfp407 Zfp445 Zfp518a Zfp532 Zfp654 Zfp704 Zfp715 Zscan26 Zyg11b
